Set: CPC012 HT29 6H-ossk 647368-10.0
Species: Homo sapiens
Database: Enrichr library LINCS L1000 Chem Pert
Set type: genes differentially expressed after treatment with a drug or compound
Resource: https://clue.io/

Up-regulated or higher (68):
- AASS (aminoadipate-semialdehyde synthase)
- ABCA1 (ATP binding cassette subfamily A member 1)
- ACAA2 (acetyl-CoA acyltransferase 2)
- ALDH3A1 (aldehyde dehydrogenase 3 family member A1)
- ALDOB (aldolase, fructose-bisphosphate B)
- AMZ2 (archaelysin family metallopeptidase 2)
- AZGP1 (alpha-2-glycoprotein 1, zinc-binding)
- BBX (BBX high mobility group box domain containing)
- CAPRIN1 (cell cycle associated protein 1)
- CCKAR (cholecystokinin A receptor)
- CD68 (CD68 molecule)
- CD81 (CD81 molecule)
- CDH3 (cadherin 3)
- CEP85 (centrosomal protein 85)
- CLEC16A (C-type lectin domain containing 16A)
- CLN3 (CLN3 lysosomal/endosomal transmembrane protein, battenin)
- COPZ1 (coat protein complex I subunit zeta 1)
- CRBN (cereblon)
- CREB1 (cAMP responsive element binding protein 1)
- CYLD (CYLD lysine 63 deubiquitinase)
- DDX27 (DEAD-box helicase 27)
- DICER1 (dicer 1, ribonuclease III)
- DTL (denticleless E3 ubiquitin protein ligase adapter)
- DTNA (dystrobrevin alpha)
- EP300 (EP300 lysine acetyltransferase)
- EPS15 (epidermal growth factor receptor pathway substrate 15)
- ERGIC3 (ERGIC and golgi 3)
- ESR1 (estrogen receptor 1)
- FAM149B1 (family with sequence similarity 149 member B1)
- FN1 (fibronectin 1)
- HAVCR1 (hepatitis A virus cellular receptor 1)
- HMOX1 (heme oxygenase 1)
- HOMER2 (homer scaffold protein 2)
- HSP90B1 (heat shock protein 90 beta family member 1)
- HSPH1 (heat shock protein family H (Hsp110) member 1)
- IFI44L (interferon induced protein 44 like)
- IGHM (immunoglobulin heavy constant mu)
- INVS (inversin)
- ITPR1 (inositol 1,4,5-trisphosphate receptor type 1)
- ITPR3 (inositol 1,4,5-trisphosphate receptor type 3)
- JPT2 (Jupiter microtubule associated homolog 2)
- KDELR2 (KDEL endoplasmic reticulum protein retention receptor 2)
- KHDRBS3 (KH RNA binding domain containing, signal transduction associated 3)
- KLHL21 (kelch like family member 21)
- LYRM1 (LYR motif containing 1)
- MAP2K2 (mitogen-activated protein kinase kinase 2)
- MELK (maternal embryonic leucine zipper kinase)
- MPIG6B (megakaryocyte and platelet inhibitory receptor G6b)
- NABP1 (nucleic acid binding protein 1)
- NR0B1 (nuclear receptor subfamily 0 group B member 1)
- NR0B2 (nuclear receptor subfamily 0 group B member 2)
- PHGDH (phosphoglycerate dehydrogenase)
- POLD4 (DNA polymerase delta 4, accessory subunit)
- POLR2I (RNA polymerase II subunit I)
- PTK2B (protein tyrosine kinase 2 beta)
- REEP5 (receptor accessory protein 5)
- RNF34 (ring finger protein 34)
- SIRT3 (sirtuin 3)
- SMC1A (structural maintenance of chromosomes 1A)
- SYNGR3 (synaptogyrin 3)
- TGM3 (transglutaminase 3)
- TSPAN3 (tetraspanin 3)
- UBE2C (ubiquitin conjugating enzyme E2 C)
- VIPAS39 (VPS33B interacting protein, apical-basolateral polarity regulator, spe-39 homolog)
- VWA7 (von Willebrand factor A domain containing 7)
- XK (X-linked Kx blood group antigen, Kell and VPS13A binding protein)
- ZC3H7B (zinc finger CCCH-type containing 7B)
- ZNF586 (zinc finger protein 586)

Down-regulated or lower (15):
ZNF91, RPP38, EEF1D, ZNF83, CAPN9, ZNF821, AXIN1, FAM120A, SLC25A46, ASMTL, ZNF862, TP53BP1, GOLGA1, CADM4, ALDH7A1
